Organism: Homo sapiens
Source: Harmonizome dataset LINCS L1000 CMAP CRISPR Knockout Consensus Signatures
Set type: gene perturbation
Association: gene-gene associations by differential expression of gene A following perturbation of gene B
Measurement: gene expression by L1000 assay

Increased expression (250):
CHI3L1, IGFBP1, RAPSN, PLK1, FADS1, TMEM158, ESR1, TMT1A, C4BPA, ZBTB18, COMMD8, RPS4Y1, TFPI, EIF5A, VTCN1, GET1, RPA3, OLFM4, POLE2, CEBPA, ELK3, IDH2, CD200, NMU, PPA2,
STEAP3, FKBP14, NEK2, ITIH2, ALB, TBC1D9, RAP2A, SPC25, AMBP, SNRNP40, ACAT2, CFI, ITGAE, HPF1, TMX1, APOB, NRGN, INSIG1, HSPA13, ASRGL1, MAD2L1, DCXR, SQLE, LCN2, KRAS,
HLA-DOB, MDFIC, TXNDC9, CNN3, NUCKS1, FASN, TM4SF4, GPX3, ITIH3, LMNB1, SC5D, SEC23A, KRCC1, CRLF1, HGSNAT, HOXC6, THYN1, GTPBP8, TNC, HOMER2, ALG5, NDC80, SAA4, ST6GAL1, ACSL4,
APOH, COL6A2, APIP, ASGR2, AHSG, HELLS, CDCA4, RTN3, NPTX2, IPO9, HMGB1, HP, TOB1, DHCR24, GSTO1, ITIH1, RDH11, ENPP1, BEX1, KIF18B, MMD, PLIN1, GCHFR, MAT1A, DEPDC1,
PRKACB, ADGRG6, LRP8, NME7, ASGR1, REG1B, LBR, IL7, CPB2, PARPBP, SERPINF1, TPSAB1, TTR, RARRES2, MCUB, GEMIN2, DLGAP5, NPM3, S100A8, EPS8, DEGS1, PTP4A2, FMO3, ACAD8, CD40,
SPON2, LEPR, TMEM14B, SUB1, PTGER3, APOA2, CENPU, HNRNPA0, C1orf174, PLPPR1, PLAAT4, APOC1, SERPINC1, FXYD2, APOC2, THAP11, PID1, NUSAP1, RARRES1, SLC5A6, DCPH1, GTSE1, PLAAT1, FABP1, REG1A,
SCD, SMAD2, LYN, STEAP1, SLC17A9, FGA, SLC27A5, TXLNA, CLEC10A, RBBP8, BUB3, AZF1, DPM3, AMH, AP5M1, ECT2, ABCD3, STAT3, TMEM38B, BTG3, DNAAF2, CDC7, ANP32E, SUMO3, GGH,
GAL, PMCH, ADD3, EXOSC7, CMTM6, PSPH, VCAM1, GNG10, ORM1, RBX1, AKR7A2, C2, PRKD3, SRP9, ABHD10, NINJ2, POLR2D, SKP2, CKAP2, H2AZ2, LSM6, ITGB3BP, ALPL, DHCR7, LIMS1,
GGCT, FGL1, HADHA, PHF20, PECR, ATF1, HSD17B2, DDAH1, OLFM1, MSMO1, SPCS3, SFPQ, CTSZ, SREBF2, RCN2, C4BPB, RAP2B, PRR7, RBM3, KIF11, SYNE3, MMRN1, CRYZ, THBS2, SAC3D1,
FCER1A, IPO13, BMP4, EREG, RAB13, CDCA3, GALNT1, WFDC2, F12, FAM111A, BAD, CNOT7, RMI1, ELOVL6, PRRC2A, RPS17, ISYNA1, TBL1XR1, SSX2IP, POU2AF1, CAPZA2, PNPLA3, NEIL3, SERPIND1, MRPL13

Decreased expression (250):
SSBP2, IFI27, S100P, AQP3, COG7, IFI44L, MYBPC1, TIMM22, IFIT1, NFATC3, ISG15, LGALS3BP, TNNT1, IFITM1, CHGB, MX1, XIC, MVP, OAS2, NPIPB3, ACTA1, TNNC1, FXYD3, CNTN1, IRF7,
IFI6, KLHL41, TTN, CAPN3, DLK1, CEACAM6, ECM1, MAP7, SERPINB2, ZDHHC11, ACTA2, IL32, CKM, TENT5A, PIP5K1B, APOD, NEBL, AUTS2, USP18, NEFH, GALNT7, TNNC2, FBN2, TSPAN8, MB,
EIF5, IRS2, LRRN3, HSPA2, SLN, ADM, IFI35, MYL1, GALNT12, TJP2, ABCA8, KLF4, DST, CRYAB, SNAP25, EPB41L3, LDB3, SPATS2L, ANK2, ABLIM1, HERC6, MXRA7, ITGAM, GPRC5A, MYL2,
RSAD2, OAS3, IGFBP6, CDKN1A, IRF1, TCTA, RTN2, SH3BGR, OAS1, SOBP, ADAMTS5, PPM1H, SLC2A1, INSM1, IFIT3, SYT1, COL4A5, RNF125, SAMD9, LAMP3, OASL, HERC5, FZD5, IFI44, JPT2,
ERMP1, PRUNE2, MYOT, TCIM, CPD, ISG20, STATH, CEACAM5, PTHLH, JUNB, DKK3, LAMA2, IFIH1, IER5, CALB1, DNAJB2, BMP2, MKNK2, MTCL1, TGFBR3, TUFT1, HEY1, AKAP12, S100A14, ATF4,
B4GALT5, MEG3, MX2, ACTC1, TKTL1, IFRD1, TAF1D, PCSK5, TNFSF10, PPP1R15A, FOSL2, RIGI, ADO, STK10, DDX60, POSTN, KRT6A, TLE4, RET, HMOX1, ZIC1, ABCC1, HOMER1, NR4A3, ASS1,
ALOX5AP, RHOBTB3, FHL1, RGCC, MBOAT7, CDIPT, TPM3, CSRP3, TPM2, EGR2, PRR4, P2RX4, GSTP1, SLC2A10, CUX1, SIK1, XAF1, GPM6B, HOPX, NCOA1, ENO3, DES, WARS1, ATP1A2, VLDLR,
PSMB9, CSTA, MYH2, GPM6A, GOLGA8H, TNNI2, BTG2, DSP, COQ8A, ATP8A1, PELI2, AKAP9, CSAD, CXCL13, NDRG1, CACNA1A, PLCB4, ASNS, ALDH5A1, TPM4, MSMB, BCAS1, QPRT, KRT17, ACTN2,
RELB, EGFL6, CPE, IRF9, MYH3, GABARAPL1, GRIA2, HPGD, DCLRE1C, ABCG1, DNAJC12, ATP2A1, MAP1LC3B, MACF1, PTPRN2, FOSL1, GALC, NRCAM, C1QA, SH3YL1, EPS8L2, HBEGF, AGR2, TIMM17B, ATF3,
CD55, PARP12, CDH5, RAB11FIP1, PYGM, NR4A1, MLPH, OPTN, SAT1, NEFM, SGCG, TSPAN1, TRIM36, MAF, ARAP2, IFIT2, KRT18, VPREB1, POLDIP2, PRAME, TRIP6, HSPA6, GAB2, KHNYN, DYNC1H1

Gene list: ECE2
endothelin converting enzyme 2. This gene encodes a member of the M13 family, which includes type 2 integral membrane metallopeptidases. The encoded enzyme is a membrane-bound zinc-dependent metalloprotease. The enzyme catalyzes the cleavage of big endothelin to produce the vasoconstrictor endothelin-1, and plays a role in the processing of several neuroendocrine peptides. It may also have methyltransferase activity. Alternative splicing results in multiple transcript variants. [provided by RefSeq, Aug 2013] (NCBI Entrez Gene Database, 9718)
Link: https://ncbi.nlm.nih.gov/gene/9718
